# MINDY1

Organism: Homo sapiens
Source: Harmonizome dataset CM4AI KOLF21J CRISPRi Gene Perturbation Atlas
Set type: gene perturbation
Association: gene-gene perturbation associations by differential expression of gene A following perturbation of gene B
Measurement: gene expression by RNA-seq

MINDY lysine 48 deubiquitinase 1 (NCBI Entrez Gene Database, 55793)

Increased expression (255):
MDGA1, PRRT4, XIRP2, RASSF10, GRAP, SPEF2, SLC26A3, C11orf16, OXCT2, CC2D2B, GMFG, GNAT2, MISP, REN, TNFAIP3, CTSF, ZFP57, SHBG, PFKFB1, SAXO4, C20orf204, RGS8, BHMT, AOC1, FAM181B,
SLC46A3, MPL, TMEM196, CSMD3, SSTR5, PDYN, PITPNM3, SHCBP1L, SLC26A1, PRICKLE4, ADGRE3, ERN2, DRICH1, FAM90A1, SYNPO2L, GCKR, CYP4F12, LRRC61, NAA11, KRT77, DEFB105A, LGALS9, NR4A2, VENTX, IDUA,
TMEM121, LONRF2, CXCL1, TRPV6, B3GALT2, MS4A14, PHYHIPL, MEIKIN, SOWAHB, KIF2B, SNAI2, CHADL, OR9H1, ALX1, PNLIPRP1, FRG2C, GIPR, PROC, LOC112694756, PCP4L1, SPATA25, OR7D2, NDP, HBG2, GPX2,
LITAFD, CFAP97D2, SMIM31, LY6L, CLEC20A, UBE2L5, KASH5, CRACDL, ACP3, GBP4, GPR83, DDTL, PGLYRP2, C3orf80, PTGDR2, CCDC17, LIPK, IZUMO1, HHEX, GJA9, HMGCLL1, PLEKHG7, COL20A1, LIX1, SCPPPQ1,
NR0B1, CCR1, KCNT1, C1QTNF9, TBX3, SLC9A2, RNF113B, SH3TC2, PGC, OR2A12, LURAP1L, NOXRED1, RELN, B4GALNT2, C17orf107, NOX3, CIDEA, ANKRD62, PRH2, CDHR5, THBD, PRSS51, C2orf66, DNAJC28, ABHD1,
IFI16, STAB1, PDCL2, FNDC8, RSAD2, FGB, ZNF841, C11orf91, ZDHHC11B, EIF4E1B, HCRT, CDC20B, ZNF703, SLC17A8, NOG, ZGLP1, MORN5, CPSF4L, BRDT, ABCA12, ADIRF, SDSL, OR2F1, TMPPE, MOBP,
ANKS4B, KCNA1, PCDHGA4, ZNF404, LKAAEAR1, C22orf31, EVPLL, TEX26, MB, ANXA2R, GOLGA8N, TTC36, TTC9B, PSORS1C1, RGCC, MMP3, ABTB1, TCAP, KCNJ11, AKNAD1, OR14A16, PAGE4, KCNH3, TSKS, LY6G5C,
CLEC4D, EPN3, STBD1, SLC7A10, RBM34, DXO, HLA-B, PRSS54, PWWP3B, MRPL27, RAD1, GPN1, NOTCH2NLA, RAB36, SGSH, ACP5, XKR9, STRN4, WDR74, DAPK3, MBD1, TAFA5, FLAD1, RFLNB, STOX2,
TMEM192, SIK3, ZC2HC1C, ST6GAL2, UAP1L1, CEBPZOS, FGF13, ZNF2, GPR82, NUP210, SMIM41, DUSP26, DCDC2B, TBC1D22B, CUEDC2, RALGDS, IHO1, ANGPTL7, RSPH10B2, RAMP3, SLC36A2, SLC38A8, ATG2A, RASGRF2, MFHAS1,
PAICS, AQP11, ASIC1, METTL14, CDIPT, TMEM167A, GUCA1A, USP54, AMMECR1, SARS1, NR4A1, PNPLA7, ZNF304, BTBD6, CHD1L, WDR17, KAT8, DPCD, GSE1, ZNF589, SEC22B, FRMD4A, NXF1, LPAR4, SOX5,
NFKBID, ING2, SPDYE2, NHS, ADNP

Decreased expression (139):
CDPF1 CCDC60 CD44 FLT3 FBRS SLC6A11 NCF2 CNRIP1 CD200R1L NUTM2E CORIN PRCD CMTM2 SCN7A AMDHD1 BTBD19 AZIN2 NELL1 LCP1 WNK4 ACADL MADCAM1 MITF NPPC ZNF233
CA9 NUDT17 HIPK4 MMP28 COL7A1 C12orf42 CES3 TPH1 HIGD1B CCDC121 SRRM5 OPLAH RADX MYLK4 HPD BCL2L10 HTRA3 IFFO1 CCDC183 RASGRP3 ACSBG2 SPEF1 BEAN1 H4C13 SSC5D
SNX31 AQP4 EFCAB8 AQP5 PAPPA BOLA2B PHIP SMC3 ADSL SLCO6A1 AHNAK AJAP1 FLRT1 GLP1R EPHA8 KIAA0513 UTP18 MTMR9 TNFRSF10C HMCN2 MTFMT STAC3 PPP1R3D AURKC CCDC39
TMEM238 CASP8 ATP5MC3 CSTF3 SFRP1 CTBS TMEM17 PTAFR C19orf73 FGD1 CIPC TUT7 NARF MINDY1 C16orf96 MOCS3 PMM1 MTHFD1 AUH CTNS SIDT2 DPM3 METAP1 RMP24 SPATA12
DUSP13B UNC80 DERL3 ZNF415 ZNF624 AKAP6 HUS1 SDHAF2 ERI1 LRRC4C TACC1 EMC4 FLRT2 KIF27 RO60 CHCHD6 ATP6V1D BTAF1 NEU3 HADHA SSU72 MEN1 ZNF563 CCR5AS EIF3L
NPM1 SLC25A29 OARD1 SNRPB2 EAF1 KCNH2 LRRC59 LAT2 PREX1 NETO1 COX14 FAT4 SLC35D4 C2orf76
